Set: CPC006 PL21 6H-BRD-K53903639-80.0
Species: Homo sapiens
Database: Enrichr library LINCS L1000 Chem Pert
Set type: genes differentially expressed after treatment with a drug or compound
Resource: https://clue.io/

Up-regulated or higher (103):
- ABCC3 (ATP binding cassette subfamily C member 3)
- ABR (ABR activator of RhoGEF and GTPase)
- ADAM20 (ADAM metallopeptidase domain 20)
- AFF1 (ALF transcription elongation factor 1)
- AKR1C3 (aldo-keto reductase family 1 member C3)
- ALDH7A1 (aldehyde dehydrogenase 7 family member A1)
- AMACR (alpha-methylacyl-CoA racemase)
- ANK2 (ankyrin 2)
- ANKMY1 (ankyrin repeat and MYND domain containing 1)
- ANKRA2 (ankyrin repeat family A member 2)
- ANXA11 (annexin A11)
- ANXA2P2 (annexin A2 pseudogene 2)
- APAF1 (apoptotic peptidase activating factor 1)
- ARFRP1 (ARF related protein 1)
- ARHGAP19 (Rho GTPase activating protein 19)
- ARHGAP22 (Rho GTPase activating protein 22)
- ARMH3 (armadillo like helical domain containing 3)
- ASCL1 (achaete-scute family bHLH transcription factor 1)
- ASMT (acetylserotonin O-methyltransferase)
- ATN1 (atrophin 1)
- ATP5PF (ATP synthase peripheral stalk subunit F6)
- ATP6AP2 (ATPase H+ transporting accessory protein 2)
- ATP6V0E1 (ATPase H+ transporting V0 subunit e1)
- ATXN10 (ataxin 10)
- AURKA (aurora kinase A)
- B3GNT3 (UDP-GlcNAc:betaGal beta-1,3-N-acetylglucosaminyltransferase 3)
- B4GALT3 (beta-1,4-galactosyltransferase 3)
- BACE2 (beta-secretase 2)
- BAX (BCL2 associated X, apoptosis regulator)
- BCAR3 (BCAR3 adaptor protein, NSP family member)
- BCL2 (BCL2 apoptosis regulator)
- BEND5 (BEN domain containing 5)
- BHLHE40 (basic helix-loop-helix family member e40)
- BHMT2 (betaine--homocysteine S-methyltransferase 2)
- CACNG4 (calcium voltage-gated channel auxiliary subunit gamma 4)
- CACNG5 (calcium voltage-gated channel auxiliary subunit gamma 5)
- CALB2 (calbindin 2)
- CALM3 (calmodulin 3)
- CBLB (Cbl proto-oncogene B)
- CCDC25 (coiled-coil domain containing 25)
- CD8B (CD8 subunit beta)
- CDC14B (cell division cycle 14B)
- CDC40 (cell division cycle 40)
- CDK16 (cyclin dependent kinase 16)
- CHRNA2 (cholinergic receptor nicotinic alpha 2 subunit)
- CLDN18 (claudin 18)
- CRTC3 (CREB regulated transcription coactivator 3)
- CRY2 (cryptochrome circadian regulator 2)
- CRYGB (crystallin gamma B)
- CRYGC (crystallin gamma C)
- CSHL1 (chorionic somatomammotropin hormone like 1)
- DDR2 (discoidin domain receptor tyrosine kinase 2)
- DENR (density regulated re-initiation and release factor)
- DICER1 (dicer 1, ribonuclease III)
- DOP1A (DOP1 leucine zipper like protein A)
- DTNB (dystrobrevin beta)
- EHD1 (EH domain containing 1)
- EMX1 (empty spiracles homeobox 1)
- ENPP1 (ectonucleotide pyrophosphatase/phosphodiesterase 1)
- EPS8 (EGFR pathway substrate 8, signaling adaptor)
- ERG28 (ergosterol biosynthesis 28 homolog)
- ETS2 (ETS proto-oncogene 2, transcription factor)
- EXOG (exo/endonuclease G)
- FAM182B (family with sequence similarity 182 member B)
- FGA (fibrinogen alpha chain)
- GNAT1 (G protein subunit alpha transducin 1)
- GNG5 (G protein subunit gamma 5)
- GPATCH8 (G-patch domain containing 8)
- GPRASP3 (G protein-coupled receptor associated sorting protein family member 3)
- HADHA (hydroxyacyl-CoA dehydrogenase trifunctional multienzyme complex subunit alpha)
- HLF (HLF transcription factor, PAR bZIP family member)
- HNRNPH2 (heterogeneous nuclear ribonucleoprotein H2)
- HUNK (hormonally up-regulated Neu-associated kinase)
- IMPDH1 (inosine monophosphate dehydrogenase 1)
- IQGAP1 (IQ motif containing GTPase activating protein 1)
- ITGA2 (integrin subunit alpha 2)
- ITGB3 (integrin subunit beta 3)
- KRT5 (keratin 5)
- MRPL12 (mitochondrial ribosomal protein L12)
- MTCL1 (microtubule crosslinking factor 1)
- NPBWR2 (neuropeptides B and W receptor 2)
- NPEPL1 (aminopeptidase like 1)
- NPR2 (natriuretic peptide receptor 2)
- NR2F6 (nuclear receptor subfamily 2 group F member 6)
- PMP22 (peripheral myelin protein 22)
- PMPCA (peptidase, mitochondrial processing subunit alpha)
- PNLIPRP2 (pancreatic lipase related protein 2 (gene/pseudogene))
- PUF60 (poly(U) binding splicing factor 60)
- RAB21 (RAB21, member RAS oncogene family)
- RARB (retinoic acid receptor beta)
- REEP4 (receptor accessory protein 4)
- RETREG2 (reticulophagy regulator family member 2)
- ST3GAL6 (ST3 beta-galactoside alpha-2,3-sialyltransferase 6)
- TAF1D (TATA-box binding protein associated factor, RNA polymerase I subunit D)
- TP53 (tumor protein p53)
- VPS26C (VPS26 endosomal protein sorting factor C)
- WNT7A (Wnt family member 7A)
- WSB2 (WD repeat and SOCS box containing 2)
- WWC2 (WW and C2 domain containing 2)
- ZNF10 (zinc finger protein 10)
- ZNF821 (zinc finger protein 821)
- ZNF83 (zinc finger protein 83)
- ZNF862 (zinc finger protein 862)

Down-regulated or lower (64):
AASS, ABCF1, ACSF2, ADGRV1, ADRB3, AOAH, AOX1, AP3S2, APEH, ARL6IP4, ARPP19, ASCL3, AVEN, BAD, BBIP1, BMP1, C11orf71, CNOT3, CNOT8, DAG1, DBH, DDT, DPP6, DSN1, DYRK1B,
EED, EHD2, EMC1, EPS15, ETF1, EXTL3, FHL2, FKBP4, FUBP3, GM2A, GRAMD4, HOXA10, HTR2C, HTR3A, IFNA2, IGHM, MLNR, NALF2, NCK2, NIPSNAP2, NPHP4, NR0B1, NR0B2, NRAS, OTOF,
PRCP, RAP2C, RFC2, SLC19A4P, SMNDC1, SPEN, TIMM9, TMEM267, TRMT13, TSPAN4, URI1, WASHC3, XPNPEP1, YIF1B
